Organism: Homo sapiens
Source: Harmonizome dataset LINCS L1000 CMAP Signatures of Differentially Expressed Genes for Small Molecules
Set type: small molecule perturbation
Association: gene-small molecule associations by differential expression of gene following small molecule perturbation
Measurement: gene expression by L1000 assay

Increased expression (74):
1060P11.3, AKAP12, AKR1B10, ALDOC, ASPH, BEX1, C4BPA, CALR, CD163, CD200, CD36, CES1, CORO1A, CRABP1, DDIT4, ECM1, ENO2, EPHX1, F13A1, FABP4, FADS2, FCGBP, FCGR1BP, FGB, FGG,
FOXO4, FTH1, FXYD5, GLRX, GSDME, HMOX1, HSD17B2, HSPA2, IER3, ISLR, LOXL2, MDK, MFAP2, MLLT11, MSX1, MVP, NELL2, NES, PDE8B, PDGFRL, PFKM, PGM1, PLAAT4, PLIN2, PNMA2,
PON3, PYGL, RNASE1, RTN1, S100A4, S100A8, SAT1, SCGB2A1, SCPEP1, SELENBP1, SERPINA1, SFRP1, SLC2A6, SLPI, SOX9, STC1, SYNGR3, SYT1, THBS2, TMEM45A, UBE2L6, UCHL1, VSIG4, ZFP36L1

Decreased expression (13):
TARBP1 ODC1 EBNA1BP2 PRPF4 DDX3Y ADI1 MSMB TSPYL5 PAK1IP1 KIF14 PSMG1 LUC7L3 KLK3

Gene set: BRD-K10649245_-666_MCF7_24.0_h_10.0_um
